Almonertinib (hydrochloride)_NCI-H2030
Homo sapiens, Harmonizome dataset Tahoe Therapeutics Tahoe 100M Perturbation Atlas

Almonertinib (hydrochloride) perturbation in NCI-H2030 cell line (Tahoe Therapeutics)

Set type: drug perturbation
Association: gene-drug perturbation associations by differential expression of gene following drug perturbation
Measurement: gene expression by RNA-seq

Increased expression (100):
- MT2A (metallothionein 2A)
- HSP90AA1 (heat shock protein 90 alpha family class A member 1)
- HSPA5 (heat shock protein family A (Hsp70) member 5)
- ASPH (aspartate beta-hydroxylase)
- ERO1A (endoplasmic reticulum oxidoreductase 1 alpha)
- ZSWIM6 (zinc finger SWIM-type containing 6)
- LDHA (lactate dehydrogenase A)
- MCL1 (MCL1 apoptosis regulator, BCL2 family member)
- PRPF40A (pre-mRNA processing factor 40A)
- SPTBN1 (spectrin beta, non-erythrocytic 1)
- ANKRD11 (ankyrin repeat domain 11)
- ERRFI1 (ERBB receptor feedback inhibitor 1)
- BNIP3L (BCL2 interacting protein 3 like)
- NDRG1 (N-myc downstream regulated 1)
- ARIH1 (ariadne RBR E3 ubiquitin protein ligase 1)
- HNRNPA2B1 (heterogeneous nuclear ribonucleoprotein A2/B1)
- TPT1 (tumor protein, translationally-controlled 1)
- FGB (fibrinogen beta chain)
- NAP1L1 (nucleosome assembly protein 1 like 1)
- RPS4Y1 (ribosomal protein S4 Y-linked 1)
- SMOC1 (SPARC related modular calcium binding 1)
- RPS12 (ribosomal protein S12)
- TOP2A (DNA topoisomerase II alpha)
- RPL35A (ribosomal protein L35a)
- SCD (stearoyl-CoA desaturase)
- IGF2 (insulin like growth factor 2)
- BASP1 (brain abundant membrane attached signal protein 1)
- INTS6 (integrator complex subunit 6)
- TRA2A (transformer 2 alpha homolog)
- CRIM1 (cysteine rich transmembrane BMP regulator 1)
- MKLN1 (muskelin 1)
- CAVIN1 (caveolae associated protein 1)
- HNRNPH1 (heterogeneous nuclear ribonucleoprotein H1)
- B2M (beta-2-microglobulin)
- YBX1 (Y-box binding protein 1)
- IFRD1 (interferon related developmental regulator 1)
- HNRNPC (heterogeneous nuclear ribonucleoprotein C)
- FMNL2 (formin like 2)
- BRD2 (bromodomain containing 2)
- CALR (calreticulin)
- TPI1 (triosephosphate isomerase 1)
- RAD21 (RAD21 cohesin complex component)
- EIF4G2 (eukaryotic translation initiation factor 4 gamma 2)
- HSP90AB1 (heat shock protein 90 alpha family class B member 1)
- HLA-A (major histocompatibility complex, class I, A)
- CTNNB1 (catenin beta 1)
- CNOT1 (CCR4-NOT transcription complex subunit 1)
- ANXA1 (annexin A1)
- PAPOLA (poly(A) polymerase alpha)
- LMNA (lamin A/C)
- RPS8 (ribosomal protein S8)
- RAB1A (RAB1A, member RAS oncogene family)
- HERC4 (HECT and RLD domain containing E3 ubiquitin protein ligase 4)
- PGK1 (phosphoglycerate kinase 1)
- DYNC1H1 (dynein cytoplasmic 1 heavy chain 1)
- TAGLN2 (transgelin 2)
- PLAUR (plasminogen activator, urokinase receptor)
- ATF4 (activating transcription factor 4)
- RPL37A (ribosomal protein L37a)
- FGA (fibrinogen alpha chain)
- SFPQ (splicing factor proline and glutamine rich)
- ASXL1 (ASXL transcriptional regulator 1)
- NPM1 (nucleophosmin 1)
- PRRC2C (proline rich coiled-coil 2C)
- RPL26 (ribosomal protein L26)
- TARS1 (threonyl-tRNA synthetase 1)
- RPS2 (ribosomal protein S2)
- MRTFA (myocardin related transcription factor A)
- RPL23 (ribosomal protein L23)
- YWHAE (tyrosine 3-monooxygenase/tryptophan 5-monooxygenase activation protein epsilon)
- KDM3A (lysine demethylase 3A)
- RPL17-C18orf32 (RPL17-C18orf32 readthrough)
- HNRNPU (heterogeneous nuclear ribonucleoprotein U)
- IGFBP1 (insulin like growth factor binding protein 1)
- EZR (ezrin)
- MYH9 (myosin heavy chain 9)
- HYCC1 (hyccin PI4KA lipid kinase complex subunit 1)
- CCL5 (C-C motif chemokine ligand 5)
- KTN1 (kinectin 1)
- ENO1 (enolase 1)
- SPDYA (speedy/RINGO cell cycle regulator family member A)
- EIF4A2 (eukaryotic translation initiation factor 4A2)
- ANXA2 (annexin A2)
- GNAS (GNAS complex locus)
- PRELID2 (PRELI domain containing 2)
- PTP4A1 (protein tyrosine phosphatase 4A1)
- YWHAB (tyrosine 3-monooxygenase/tryptophan 5-monooxygenase activation protein beta)
- RBM39 (RNA binding motif protein 39)
- RPS7 (ribosomal protein S7)
- MT1X (metallothionein 1X)
- CALM1 (calmodulin 1)
- USP3 (ubiquitin specific peptidase 3)
- CLU (clusterin)
- TIPARP (TCDD inducible poly(ADP-ribose) polymerase)
- PUM2 (pumilio RNA binding family member 2)
- TPR (translocated promoter region, nuclear basket protein)
- CTBP2 (C-terminal binding protein 2)
- FTL (ferritin light chain)
- EIF4A3 (eukaryotic translation initiation factor 4A3)
- AHR (aryl hydrocarbon receptor)

Decreased expression (100):
- ROBO2 (roundabout guidance receptor 2)
- THSD4 (thrombospondin type 1 domain containing 4)
- TXNRD1 (thioredoxin reductase 1)
- GAPDH (glyceraldehyde-3-phosphate dehydrogenase)
- GRAMD1B (GRAM domain containing 1B)
- OSMR (oncostatin M receptor)
- PITPNC1 (phosphatidylinositol transfer protein cytoplasmic 1)
- DOCK4 (dedicator of cytokinesis 4)
- VIM (vimentin)
- EGFR (epidermal growth factor receptor)
- NRG1 (neuregulin 1)
- BICC1 (BicC family RNA binding protein 1)
- RPLP1 (ribosomal protein lateral stalk subunit P1)
- SIPA1L1 (signal induced proliferation associated 1 like 1)
- MAP3K20 (mitogen-activated protein kinase kinase kinase 20)
- AKAP12 (A-kinase anchoring protein 12)
- SVIL (supervillin)
- PDE4D (phosphodiesterase 4D)
- BABAM2 (BRISC and BRCA1 A complex member 2)
- NAV3 (neuron navigator 3)
- FGD6 (FYVE, RhoGEF and PH domain containing 6)
- TPM4 (tropomyosin 4)
- SEMA3C (semaphorin 3C)
- TFPI (tissue factor pathway inhibitor)
- TBC1D5 (TBC1 domain family member 5)
- ZBTB20 (zinc finger and BTB domain containing 20)
- CMIP (c-Maf inducing protein)
- DST (dystonin)
- AREG (amphiregulin)
- PYGL (glycogen phosphorylase L)
- ITGA2 (integrin subunit alpha 2)
- AK1 (adenylate kinase 1)
- RPS29 (ribosomal protein S29)
- ATXN3 (ataxin 3)
- NEBL (nebulette)
- ACTR2 (actin related protein 2)
- CDCP1 (CUB domain containing protein 1)
- PCNX1 (pecanex 1)
- RERE (arginine-glutamic acid dipeptide repeats)
- RAD51B (RAD51 paralog B)
- TNFAIP8 (TNF alpha induced protein 8)
- SRSF4 (serine and arginine rich splicing factor 4)
- CFDP1 (chromatin remodeling protein CFDP1)
- SSH1 (slingshot protein phosphatase 1)
- PTPN12 (protein tyrosine phosphatase non-receptor type 12)
- RPS23 (ribosomal protein S23)
- RFWD3 (ring finger and WD repeat domain 3)
- ITGB5 (integrin subunit beta 5)
- ERBIN (erbb2 interacting protein)
- CFLAR (CASP8 and FADD like apoptosis regulator)
- EVA1C (eva-1 homolog C)
- DHRSX (dehydrogenase/reductase X-linked)
- MARCHF4 (membrane associated ring-CH-type finger 4)
- RPS15 (ribosomal protein S15)
- SAMD4A (sterile alpha motif domain containing 4A)
- ACTG1 (actin gamma 1)
- SHTN1 (shootin 1)
- SPIRE1 (spire type actin nucleation factor 1)
- DSE (dermatan sulfate epimerase)
- IMMP2L (inner mitochondrial membrane peptidase subunit 2)
- ZMYND8 (zinc finger MYND-type containing 8)
- LANCL1 (LanC like glutathione S-transferase 1)
- ATG7 (autophagy related 7)
- PDIA3 (protein disulfide isomerase family A member 3)
- MTHFD1L (methylenetetrahydrofolate dehydrogenase (NADP+ dependent) 1 like)
- SLC35F3 (solute carrier family 35 member F3)
- PCED1B (PC-esterase domain containing 1B)
- RPL8 (ribosomal protein L8)
- SOS2 (SOS Ras/Rho guanine nucleotide exchange factor 2)
- CAPZA1 (capping actin protein of muscle Z-line subunit alpha 1)
- PABPC1 (poly(A) binding protein cytoplasmic 1)
- TRMT112 (tRNA methyltransferase activator subunit 11-2)
- PPP2R5E (protein phosphatase 2 regulatory subunit B'epsilon)
- TMED10 (transmembrane p24 trafficking protein 10)
- PLS3 (plastin 3)
- ARID2 (AT-rich interaction domain 2)
- IFIT2 (interferon induced protein with tetratricopeptide repeats 2)
- ATXN10 (ataxin 10)
- ZNF609 (zinc finger protein 609)
- ITFG1 (integrin alpha FG-GAP repeat containing 1)
- GLIS3 (GLIS family zinc finger 3)
- RPS6KC1 (ribosomal protein S6 kinase C1)
- NTN4 (netrin 4)
- BMP5 (bone morphogenetic protein 5)
- EIF2AK3 (eukaryotic translation initiation factor 2 alpha kinase 3)
- SBF2 (SET binding factor 2)
- BMAL2 (basic helix-loop-helix ARNT like 2)
- SHANK2 (SH3 and multiple ankyrin repeat domains 2)
- SMURF2 (SMAD specific E3 ubiquitin protein ligase 2)
- EPC1 (enhancer of polycomb 1)
- NDUFV2 (NADH:ubiquinone oxidoreductase core subunit V2)
- KHDRBS1 (KH RNA binding domain containing, signal transduction associated 1)
- NF1 (neurofibromin 1)
- RPL19 (ribosomal protein L19)
- CSGALNACT1 (chondroitin sulfate N-acetylgalactosaminyltransferase 1)
- SNU13 (small nuclear ribonucleoprotein 13)
- IGF1R (insulin like growth factor 1 receptor)
- SLC4A7 (solute carrier family 4 member 7)
- HIBADH (3-hydroxyisobutyrate dehydrogenase)
- PPIB (peptidylprolyl isomerase B)
